# estradiol_human_MCF7cells_GSE33287_ligand:81

Organism: Homo sapiens
Source: Enrichr library Ligand Perturbations from GEO
Set type: genes differentially expressed after treatment with a ligand
Resource: http://www.ncbi.nlm.nih.gov/geo/

Up-regulated or higher (266):
ABHD14A, HSPB8, PRR7, CYP4B1, NCAM2, EFNB2, RET, FCMR, HSPA4L, PMEL, FSIP1, SHC4, PDZK1, H3C7, ACTG2, SLC39A6, PARVA, CALML5, CLDN23, EFEMP1, PIK3C2B, IFITM1, CKMT1A, KIF26A, NHERF1,
KCNK15, JAK2, CMBL, ESR1, SNORD13, IL17RB, ADORA1, RNF150, RPL29, GGT6, FAM234B, AKR1C3, CA12, PAFAH1B3, PLGRKT, VIP, ACACB, MSI2, SELENOI, GFRA1, KIF12, GDPD3, NMU, TLCD1, DPYSL4,
SOCS2, ISOC1, FBP1, IL20, GBP2, RTN4RL1, HENMT1, IGFBP2, ABHD3, ISG15, CELSR2, UNC5A, CDC25B, ARL4A, CAP2, ACSS1, SLC16A6, PUM3, SGCG, MYEOV, SCARNA14, FADS1, GHDC, IRX5, PCDH19,
CFAP276, MIR503HG, MAP3K1, THBS1, SLC39A8, P2RX4, LCP1, TMEM205, TEX19, PCP4, DOK7, CKMT1B, CKB, ST6GALNAC2, COL12A1, MICB, SYCP2, RAB31, FFAR2, NEURL1B, RAP2C, ASS1, TMEM150C, LAGE3, TGFB3,
TARP, KICS2, RUMY4, PXMP4, MDK, IFI27, CLSTN2, MYBL1, MYO10, PRSS23, KCNK5, RHOBTB3, TMT1B, LRIG1, FOXRED2, BST2, SLC27A2, ELAPOR1, NRIP1, PLAC1, DDAH1, TSKU, TUSC1, BEX5, S100A14,
RHOB, SLC26A2, ACOT4, LRRC26, SUSD2, H4C8, TBC1D16, CLDN1, IFT122, TENM3, SPINK4, IFIT1, ENOPH1, LOC90768, RAPGEF6, NFIB, RASL11B, PAQR7, TM4SF1, IRX4, ITPK1, DNAJA4, AOX1, HMGCS2, ALDH3B2,
DUSP16, HECTD2-AS1, KCTD15, NBL1, LY6G5C, SLC24A3, C9orf152, RERG, ZNF324, MESP1, SELENBP1, CCDC170, PBK, SDSL, IFI30, BMP7, NKD2, CRABP1, NAB2, ERGIC1, GHR, PODXL2, ACOX2, TMT1A, BCL2,
NETO2, XPOT, RCL1, UST, CRELD2, RLN2, DIO1, KLHL35, KREMEN2, HIPK2, FZD4, NDUFAF6, CRAT, SLC25A10, NFIA, LURAP1L, SERPINA3, SLAIN1, S1PR3, HES6, TEAD2, DNLZ, APOA1, SIAH2, MOCS2,
IRF9, H19, DCPH1, MCCC2, RAPGEFL1, RNF43, SALL4, VGF, KRT13, OXTR, DEGS2, HBA2, MGP, GTF2H3, TBC1D9, RPP25, PALLD, CCDC83, GLA, DAB2, NRCAM, MGLL, AGMAT, LKAAEAR1, TENT5C,
ALG1L1P, STC2, GASK1B, JPH1, SLC5A8, KRT15, VWF, MUCL1, FGFBP2, SHISA2, EVL, SHROOM3, ACOT2, WDR62, AUTS2, RAB32, CEBPA, KITLG, IRX3, POLR2L, SYT12, DNAJC12, NUAK2, HSPA2, SCARNA13,
C3orf52, CLPSL2, TPD52L1, PTGR1, APOBEC3B, PDE6A, DCDC2, CYP26B1, PPP1R3C, MAP6D1, IFIT2, AFAP1L2, TLN2, ELOVL5, MYB, IFI6

Down-regulated or lower (334):
SPIRE2, WBP1, OLFML2A, MT1F, ELL2, ASPH, APOM, TMEM45B, SASH1, NR4A2, ATP1B1, PFKFB3, CAPN1, CAMK2N1, ZNF217, PSMB10, TIFA, SERPINE2, CXCR4, KIAA1210, FAM13A, SLC39A10, HK2, EGLN3, VAMP8,
UNC13D, MALL, IDH1, S100A4, ACTA2, PKIA, ITPRID2, LARP6, TRPC1, ANXA1, MTURN, ADAM9, MPZL2, FNDC3B, ANKRD13A, BCAS3, ZNF91, GAPDH, COBLL1, NPNT, CHPF2, SESTD1, N4BP3, MAP7D2, SNORD12C,
ACSL3, TPBG, CDK6, MXD4, ATP8B4, CABLES1, LAMA5, VTRNA1-1, ERO1A, TGFB2, ALDH1A3, IGF2BP2, VGLL1, DCBLD1, SEMA5B, CCNO, STK39, GCNT1, CTNND2, MRPL53, HES2, GOLM1, ELF3, IER5, MLPH,
OTULINL, PRPS1, PYGL, DIRC3, ERC2, PCGF1, PNPLA7, TMPRSS2, MT1A, RILPL2, KCNK2, BNIP3L, PLOD2, ZNF175, ANKRD37, SLC2A14, NMI, RRAS, LAPTM4A, ST3GAL1, RAPGEF4, USP6NL, LBX2, BACE2, MIR21,
LYN, PARP4, COL5A2, LINC01291, MEIS1, PTGFRN, MAB21L3, METTL22, TSPAN9, KRT81, TGFBI, FZD2, SGCE, TCIM, MT1X, SERPINA11, EHD4, ADA, LIMCH1, NDRG2, AUP1, LIN7A, IFI35, TBC1D2B, COPS7B,
MOB3B, SLC41A2, CYSRT1, TRIP10, CDH10, IGFBP3, ALDOC, STC1, NT5C2, TSPAN5, CDH3, TMEM123, MOGS, SPACA6, PGM1, PACSIN3, MAN1A1, DHRS3, PUDP, FOSB, ABCC3, PDLIM5, LPP, MFSD6, WSB1,
RFTN1, PAPSS2, CAV1, IL12A, FURIN, HEY1, SPATS2L, PDXDC1, PROM2, PPP2R2A, CPNE4, SLC22A15, CCN2, TSPAN15, CAV2, RDX, NELL2, YPEL5, GABRP, MT2A, FOS, GABBR2, WWC2, SCRN1, ENPP1,
PRCP, ST3GAL4, SLC2A3, GLRX, WNT10B, YPEL2, TPM2, EFNA1, PEG10, NXPH1, NFE2L2, LASP1, BCAS1, ARNT2, ELF4, DENND11, SIGLEC6, IGFBP5, VSIG10L, ZNF514, BBX, NAV2, GPR160, CIRSR, B2M,
SDCBP, GDF15, IRS1, PLCB1, BCL6, PRKCA, TMEM131, UGDH, INHA, S100A9, TNFRSF21, B4GALT5, SPNS2, GNG4, DOCK11, AP5B1, SH3YL1, TRIP12, LXN, INHBB, IL1R1, LOC100420587, SH3GL3, PMEPA1, TMC4,
WNT5A, GJA1, RNF145, ABCA4, WDR54, LYPD6B, PKP2, ATXN1, SH2D4A, EFHD1, LHFPL6, KCNS3, QSOX1, LAMB1, ATOSA, CYP1B1, BAIAP2L1, NDRG1, VTCN1, SORL1, BASP1, ITGA5, MMP10, SLC66A3, GALNT12,
YPEL3, TANC2, SPRED1, MARCKS, TTC31, ZKSCAN1, EDARADD, FHL2, HBEGF, DIO2, PDK4, NTN4, TAPT1-AS1, NPHP3, PAM, VEGFC, PTMA, MBNL2, DDB2, SCUBE2, CCNYL1, SNORD89, CITED2, SNAI2, PCGF5,
DRAM1, SMCO4, MYOF, PRICKLE2, HMCN1, ZFP36L2, TCP11L1, KRT24, ADM, ADGRG6, OLFML3, POGLUT3, TIGD2, PXDN, CYB5A, LMO2, STAMBPL1, ITPRIPL2, LMAN2L, CAB39, EPAS1, UBA5, PLEKHS1, GLIPR2, ITGB6,
TMEM165, TFAP2A, CREB3L2, SPATA18, RPRM, LOC100129550, ACAD11, ADGRF1, IRF1, DNASE1, C8orf58, PROM1, ZNF185, APOBEC3H, ENTREP2, CUEDC1, VASN, CEMIP, NBEA, FTH1, SAT1, F2RL1, LINC00294, SH3BP4, UPK2,
RRAGD, RND1, S100P, EHBP1L1, TSPAN3, ARHGDIB, VMA22, FGD3, PDE4D

Study: GSE33287
